Organism: Homo sapiens
Source: Enrichr library LINCS L1000 Chem Pert
Set type: genes differentially expressed after treatment with a drug or compound
Resource: https://clue.io/

Up-regulated or higher (68):
- ME1 (malic enzyme 1)
- HLA-DQA1 (major histocompatibility complex, class II, DQ alpha 1)
- TMEM45A (transmembrane protein 45A)
- EIF5A (eukaryotic translation initiation factor 5A)
- ADD3 (adducin 3)
- NREP (neuronal regeneration related protein)
- LRRFIP1 (LRR binding FLII interacting protein 1)
- HAL (histidine ammonia-lyase)
- LPL (lipoprotein lipase)
- CAV2 (caveolin 2)
- PGK1 (phosphoglycerate kinase 1)
- IGFBP2 (insulin like growth factor binding protein 2)
- KHDRBS3 (KH RNA binding domain containing, signal transduction associated 3)
- TPM2 (tropomyosin 2)
- AEBP1 (AE binding protein 1)
- GLRX (glutaredoxin)
- ALDH1A3 (aldehyde dehydrogenase 1 family member A3)
- AXL (AXL receptor tyrosine kinase)
- PRKACB (protein kinase cAMP-activated catalytic subunit beta)
- BIN1 (bridging integrator 1)
- SORD (sorbitol dehydrogenase)
- ACSL3 (acyl-CoA synthetase long chain family member 3)
- MYL6B (myosin light chain 6B)
- NMU (neuromedin U)
- STEAP1 (STEAP family member 1)
- SEL1L3 (SEL1L family member 3)
- SCNN1A (sodium channel epithelial 1 subunit alpha)
- PFKM (phosphofructokinase, muscle)
- PLS3 (plastin 3)
- EIF2S3 (eukaryotic translation initiation factor 2 subunit gamma)
- SRPX2 (sushi repeat containing protein X-linked 2)
- DCAF6 (DDB1 and CUL4 associated factor 6)
- RFX5 (regulatory factor X5)
- LIMCH1 (LIM and calponin homology domains 1)
- DPYSL2 (dihydropyrimidinase like 2)
- TSPAN7 (tetraspanin 7)
- TNFAIP6 (TNF alpha induced protein 6)
- SGCB (sarcoglycan beta)
- SEMA3A (semaphorin 3A)
- PSPH (phosphoserine phosphatase)
- GAMT (guanidinoacetate N-methyltransferase)
- IFI6 (interferon alpha inducible protein 6)
- PF4 (platelet factor 4)
- TFPI (tissue factor pathway inhibitor)
- NNMT (nicotinamide N-methyltransferase)
- TSPAN13 (tetraspanin 13)
- NRGN (neurogranin)
- FBXO11 (F-box protein 11)
- PRAME (PRAME nuclear receptor transcriptional regulator)
- TSPAN4 (tetraspanin 4)
- SERPINE2 (serpin family E member 2)
- CEACAM6 (CEA cell adhesion molecule 6)
- RUBCNL (rubicon like autophagy enhancer)
- CCL20 (C-C motif chemokine ligand 20)
- UGP2 (UDP-glucose pyrophosphorylase 2)
- CDH2 (cadherin 2)
- TMEM158 (transmembrane protein 158)
- TREM1 (triggering receptor expressed on myeloid cells 1)
- CD81 (CD81 molecule)
- ANXA1 (annexin A1)
- COBL (cordon-bleu WH2 repeat protein)
- PRKAR2B (protein kinase cAMP-dependent type II regulatory subunit beta)
- HSD17B4 (hydroxysteroid 17-beta dehydrogenase 4)
- EMP1 (epithelial membrane protein 1)
- SERPING1 (serpin family G member 1)
- CALD1 (caldesmon 1)
- PRDX3 (peroxiredoxin 3)
- F8 (coagulation factor VIII)

Down-regulated or lower (167):
ADM, ADO, AHR, ARID4B, ASF1A, ATF3, AURKA, BAG5, BAMBI, BCOR, BLCAP, BTG2, CCL4, CCNE1, CCNE2, CCNF, CCR7, CDC25A, CDC42EP4, CDCA4, CDK5R1, CDKN1B, CDKN2AIP, CEBPA, CEBPB,
CELSR2, CITED2, CLP1, COIL, COL15A1, CYP1B1, DBF4, DDIT4, DDX21, DDX28, DKK1, DLG5, DLK1, DNAJB1, DNTTIP2, DST, DUSP4, DUSP5, DYRK1A, DYRK2, EGR1, EGR2, EIF5, ELF1, ELF4,
ESR1, FASTKD5, FEM1B, FOXC1, FZD7, GABPB1, GATA2, GATA3, GEM, GEMIN4, GNAS, GREB1, GSPT2, GTF2B, GTF2E1, HIC2, ID2, IER2, IER3, IER5, INAVA, JADE2, JMJD6, JUNB, KANK1,
KDM5B, KLF10, KLHL9, KRT5, LGALS3, MAFF, MAPK6, MAT2A, MCL1, MED13, MED17, MYC, NCK1, NET1, NFIL3, NFKBIA, NGDN, NOL11, NRIP1, NTRK2, NXN, NXT1, OSR2, PER2, PFKFB3,
PIK3R1, PLAGL2, PLEKHF2, PNMA1, PNN, POLR1C, PPIF, PPM1D, PPP1R3D, PPRC1, PRDM2, PRR15L, PTGER4, RANBP6, RBM15, RHOB, RLF, RNF111, RNF139, RPP38, RRS1, RSBN1, SCAF8, SERTAD2, SERTAD3,
SESN1, SGK1, SLC30A1, SMAD7, SMG8, SNAI2, SOX4, SOX9, SPATA2, SPP1, STC2, SUV39H1, TACSTD2, TASOR2, TBX3, TFAP2A, TFAP2C, TGFBR3, TGIF1, TIPARP, TLE4, TLK2, TNPO1, TRIM29, TRIM36,
TRPS1, TSC22D2, TSKU, USP1, VCPKMT, VEZF1, VTCN1, WEE1, XBP1, YTHDF1, ZCCHC2, ZCCHC8, ZFP36, ZFP36L1, ZFP36L2, ZNF217, ZNF394

Set: LJP006 MCF7 3H-CGP-60474-0.37
